Organism: Homo sapiens
Source: BioGRID ORCS
Library: CRISPRn (Hundley, 2021) (CRISPRn, knockout, Cas9)
Format: Pool, positive and negative selection
Genes scored: 697
Analysis: Log2 Fold Change (L2FC)
Hit criterion: Score.1 (Log2FC) <= -0.3 AND Score.2 (p-Value) <= 0.01 OR Score.1 (Log2FC) >= 0.3 AND Score.2 (p-Value) <= 0.01
Study: Hundley FV (2021), PMID 33539788

Hits (22):
- DCAF7 (DDB1 and CUL4 associated factor 7): Log2FC -0.699
- TRIM28 (tripartite motif containing 28): Log2FC -0.497
- STUB1 (STIP1 homology and U-box containing protein 1): Log2FC -0.422
- SKP2 (S-phase kinase associated protein 2): Log2FC -0.415
- FBXO11 (F-box protein 11): Log2FC -0.414
- FBXL14 (F-box and leucine rich repeat protein 14): Log2FC -0.395
- USP1 (ubiquitin specific peptidase 1): Log2FC -0.318
- UHRF1 (ubiquitin like with PHD and ring finger domains 1): Log2FC 0.303
- TRAF7 (TNF receptor associated factor 7): Log2FC 0.325
- LZTR1 (leucine zipper like post translational regulator 1): Log2FC 0.335
- FBXO33 (F-box protein 33): Log2FC 0.349
- VPS18 (VPS18 core subunit of CORVET and HOPS complexes): Log2FC 0.399
- FBXL5 (F-box and leucine rich repeat protein 5): Log2FC 0.434
- PCGF6 (polycomb group ring finger 6): Log2FC 0.437
- ARIH2 (ariadne RBR E3 ubiquitin protein ligase 2): Log2FC 0.472
- COP1 (COP1 E3 ubiquitin ligase): Log2FC 0.545
- RNF7 (ring finger protein 7): Log2FC 0.576
- CUL5 (cullin 5): Log2FC 0.631
- UBR4 (ubiquitin protein ligase E3 component n-recognin 4): Log2FC 0.657
- NOSIP (nitric oxide synthase interacting protein): Log2FC 0.711
- BIRC6 (baculoviral IAP repeat containing 6): Log2FC 0.851
- FBXW7 (F-box and WD repeat domain containing 7): Log2FC 2.05

Screen: Increased/decreased drug resistance in HAP-1, Palbociclib 1.5 µM
The authors screened for human ubiquitin pathway genes, including 629 E3 ubiquitin ligases and 56 deubiquitinating enzymes (DUBs), whose knockout led to increased resistance to the specified drug (positive log2fc) or increased sensitivity to the drug (negative log2fc).|Biological process: G1/Growth
Cells: HAP-1 (Chronic Myelogenous Leukemia Cell Line)
Setup: Drug Exposure, 8 Days, Palbociclib 1.5 µM
Phenotype: response to chemicals
